# Markers Present In SMC Myl9 Smooth Muscle Cells PMID26727548

Organism: Homo sapiens
Source: Enrichr library HDSigDB Human 2021
Set type: gene signatures collected for Huntington's disease research
Resource: https://www.hdinhd.org/

Genes (26):
ABCB1, AHNAK, BGN, CALD1, CASQ2, CNN2, FLI1, FLT1, GPER1, GPRC5C, HIGD1B, IFITM1, IFITM2, IFITM3, MYLK, NID1, NUPR1, P2RY14, PCOLCE, PGLYRP1, SERPING1, SLC38A11, SLC6A20, SLCO1A2, SPARC,
VTN

Study: PMID:26727548
